Silenced gene: TRIM71
Species: Homo sapiens
Database: CM4AI KOLF21J CRISPRi Gene Perturbation Atlas, Harmonizome

Up-regulated genes (305):
ABCA4, ACP1, ADAMTSL2, ADORA2A, ALAS2, ALG10B, ALPK2, AMER2, ANKRD40, APOL1, ARAP2, ARL14EPL, ARL6IP6, ATOH7, ATP6V0D2, BATF2, BDKRB1, BIVM, BMX, BNC1, BNIP3, C16orf78, C18orf54, C1orf141, C1orf87,
C1QL3, C2orf78, C3AR1, CABLES1, CATIP, CCHCR1, CCN3, CD177, CDH5, CFAP20, CFAP47, CFH, CHRND, CIMIP3, CIMIP4, CLDN22, CLEC1A, CNOT12, CNTF, COL6A6, CPA1, CREG1, CXCL2, DDT, DDX53,
DGAT2L6, DGKB, DMBX1, DNAJC15, DNAJC19, DNASE2B, DNPH1, DOCK9, DOK7, DRC1, DUOX2, DUSP14, DUSP9, DYNAP, DYNLT4, ECSCR, EDN3, EFCAB8, EFHB, ERAP2, ERICH6B, EXOC3L4, FAM161B, FAM163A, FAM219B,
FBXO38, FKTN, GAD2, GADD45G, GDAP1, GDPD5, GIMAP4, GIPC3, GJA3, GLB1L, GMCL2, GNG14, GNG8, GOLGA6C, GOLGA8N, GOLGA8R, GPATCH2L, GPR65, GPRC5A, GSC, GYS2, H1-6, H2BW2, HBA2, HKDC1,
HLA-G, HNRNPH1, HSD11B1, HTR4, HYPK, IDI1, IL33, IL6, IMPG1, IQGAP1, IRX4, ITGA11, ITIH2, ITPRID1, JAZF1, KCNC2, KCNK15, KCNK2, KCNN4, KCNU1, KLF1, KLHL33, KLHL35, KLLN, LAMP3,
LCMT2, LCN12, LDB2, LGALS12, LIPF, LIX1, LMAN2, LMOD2, LPA, LPO, LRP6, LRPPRC, LRRC25, LY6G6C, MAP3K19, MDH1B, MED18, METTL1, MICAL2, MPL, MPP1, MPP4, MRC1, MSH4, MSX1,
MYOC, NDRG1, NEU4, NEURL1B, NMUR1, NOLC1, NPAP1, NPIPB9, NPR3, NRDC, NUPR1, NUTM2A, OC90, OCSTAMP, OOSP1, OPRL1, OR2A25, OR2V2, OR52N4, ORM2, OSER1, OTOR, OXTR, P2RY11, P2RY13,
P2RY6, P4HA2, PAG1, PAGE4, PANK4, PARN, PARS2, PATE1, PAX8, PCDHB13, PCDHGA3, PCGF2, PEAK3, PEX5L, PITX3, PLB1, PLD4, PLPPR1, PPP1R27, PRADC1, PRDM5, PRKAR2B, PROB1, PRSS16, PRSS37,
PSD2, PSG5, PTGIR, PTPMT1, PTPRE, PTX3, PUS7, RASA4, RASD2, RASSF10, RASSF6, RB1CC1, REG1A, REN, RFPL2, RNASE6, RNF222, RPS28, RSPO1, RTP5, RUMY3, S100Z, SACK1A, SBSN, SCNN1D,
SCNN1G, SDR39U1, SEPTIN14, SEPTIN7, SERINC1, SERPINB3, SERPINH1, SEZ6L, SH3TC1, SHISA3, SKIC8, SLC10A4, SLC22A7, SLC46A1, SLC5A9, SLC61A1, SLC6A4, SLX4IP, SMG9, SNX30, SOAT2, SOX1, SPACA5, SPATA12, SPATC1L,
SPG7, SPHKAP, SPMIP10, SPRR1B, SPSB3, SPTA1, SPTBN5, STAP1, STING1, STX8, SULT1A4, SYCP1, TACSTD2, TAGAP, TAL2, TBX19, TBX22, TBXA2R, TEX29, TFPI2, TIMD4, TLX2, TMEM125, TMEM129, TMEM95,
TMIE, TNFRSF4, TRMT11, TRPC7, TRPM8, TSPAN19, TTC24, TTC39C, TUBGCP2, UBFD1, UFD1, UGT2B4, UPK1A, USP26, UTS2, VCAM1, VPREB3, VXN, WFS1, ZAR1L, ZBED6, ZBTB35, ZFPM1, ZNF229, ZNF366,
ZNF385D, ZNF562, ZNF679, ZNF689, ZNF691
